Autophagic Adaptation Peritoneal Residential GSE157673 1
Mus musculus, Enrichr library RNAseq Automatic GEO Signatures Mouse

Study: GSE157673
Set type: genes differentially expressed between conditions of a GEO RNA-seq study

Up-regulated or higher (250):
1700048O20Rik, Abcc5, AC133103.1, AC168977.1, Ackr3, Adam8, Adamtsl5, Adgre1, Adissp, AI607873, Akap7, Alox15, Apobr, Apoc1, Arhgdib, Asb4, Atp5mc2, Atxn7l1, B2m, Babam2, Bola3, Bsg, C1qa, C1qb, C1qc,
C1rl, C4b, Ca6, Cacna1a, Cadps2, Calr, Card19, Cav1, Ccm2l, Cd209a, Cd209b, Cd24a, Cd300ld, Cd37, Cd5l, Cd68, Cdkn2a, Cdkn2b, Chmp2a, Chst15, Cldn10, Clec1b, Clmn, Colec12, Cped1,
Cpne8, Cr1l, Creb3l1, Crppa, Crtap, Csf3r, Cst3, Cwc15, Cxcl13, Cyp26b1, Ddhd1, Ddost, Dmpk, Dmwd, Dnah12, Dnaja4, Dnajc8, Dpp6, Dynlrb1, Ecm1, Lbp, Eif4ebp1, Epas1, Ergic3, Fabp3,
Fabp7, Fam221b, Fam229b, Fau, Fcer1g, Fer, Fgf9, Flot2, Fxyd5, Fzd8, G6pdx, Gaa, Galns, Gapdh, Gbe1, Ggh, Gimap1, Gimap6, Glb1, Gm10163, Gm10705, Gm12961, Gm16867, GM21961, Gm2541,
GM26602, GM43796, Gm5620, Gm7367, Gm8624, Gm9762, Gng5, Gngt2, Golga2, Gpx3, Gsr, Hipk2, Hmox2, Ifitm6, Ifnar2, Igf2, Ik, Il10, Il15ra, Itfg1, Itgam, Jam2, Kcnn3, Kctd13, Lamp2,
Lamtor1, Lipn, Lman1, Lrfn3, Lrg1, Lrmda, Lrpap1, Lrrc32, Lrrk2, Ltbp1, Ly96, Lyz1, Man2a1, Man2b2, Marco, Mcemp1, Mcu, Mia2, Mia3, Mndal, Mrps15, mt-Atp8, mt-Nd1, mt-Nd2, mt-Nd5,
mt-Nd6, Nabp2, Ncstn, Ninj1, Nucb1, Nucb2, Numb, Nupr1, Os9, Ost4, P2rx1, Pbx3, Pcolce2, Pf4, Pigx, Plod3, Plxdc2, Prg4, Pros1, Prox1, Prr13, Psenen-ps, Ptprm, R3hdm2, Rab27a,
Rab7, Ralgapa2, Ric3, Rims3, Rnaset2b, RP23-145I16.3, Rpl10, Rpl27, Rpl29, Rpl35rt, Rpl36-ps12, Rpl37rt, Rpn2, Rps12-ps3, Rps2-ps10, Rps24, Rps26, Rps27rt, Rps6-ps4, Rxrg, S100a1, Samsn1, Scarb2, Scn1b, Sdf4,
Sdk2, Selenow, Selp, Serpina10, Sfr1, Sfrp1, Sgta, Sh3kbp1, She, Shfl, Shisa5, Sil1, Slc17a9, Slc22a17, Slc67a1, Smarcc2, Smpd1, Smpdl3a, Snx4, Sort1, Sp140l2, Srgn, St14, St3gal5, Stk32a,
STRA13, Stxbp2, Tcn2, Timd4, Tln2, Tnik, Tomm6, Tox2, Tshz3, Ttll11, Txndc17, Ubap2l, Ubb-ps, Ube2l3, Uba52, Ubl5, Ubxn8, Ust, Vnn3, Vsig4, Wdr89, Wnt2, Ybx1, Zmat2, Znhit1

Down-regulated or lower (250):
Ddr1, Fanca, Depdc1a, Krt8, Ano1, Trim59, Sh3bp4, Atp8b2, Ccr2, Zfp606, Wt1, Myh10, Ptprf, Cnot12, Msh6, Inppl1, Abcb10, Thoc6, Cers5, Adck5, 4930503L19Rik, Ajuba, Sephs2, Cbx6, Bub1b,
Prickle4, Cacnb3, Cit, Pgam1-ps2, Stard7, Tm4sf1, Hspg2, Fignl1, Zfp472, Gm10359, Wnt5a, Tkfc, Kifc5b, Ptpn14, Col14a1, Smad7, Lama5, Plekhf2, Mcm6, Gpr141, Emb, Igf2bp1, Ankrd13b, Usp2, Coro1a,
Tax1bp3, Slamf9, Srrm4, Pola1, Lilra5, Cd276, Pdzd2, Hjurp, Kif11, Smo, Inf2, C1qtnf1, Smtn, Nsun4, Pdgfc, Spag5, Cd4, Zfp251, Nde1, Tnxb, Slc25a5, Mastl, Nsd2, Lpar2, Kirrel1,
Parp1, Unc45b, Neurl1b, Atl3, Flnc, S100a6, Ung, Iglv1, Gm7694, Zfp704, Gatm, Amotl2, Il1rl2, Timeless, Antxr2, Gata5, Faah, Plekhg5, Afap1, Esam, Syne2, Ltbp4, Pkhd1l1, Dna2, Mical3,
Ezh2, Slc29a1, Ndufc1, Col4a1, Capn10, Mphosph9, St3gal6, Tfam, Ncapg2, Pax7, Ddit4, Cenpf, Myom3, Acvrl1, Ephb6, Cbx5, Cavin1, Rcn3, Rbbp4, Podxl, Myrf, 1700025G04Rik, Dipk2a, Igsf9, Serpinh1,
Tomm40l, Lmo7, Clec4a2, Evpl, Lratd2, Bicdl1, Tns3, Ap2m1-ps, Rgs12, Loxl2, Smad6, Naaa, Prim1, Cnn2, Cldn15, Pik3r3, Ttc23, Obsl1, Top2a, Zbtb8a, Cdc7, Chil3, Upk3b, Smpd3, Rpgrip1l,
Nbl1, Acp5, Ncapg, Mcm2, Cyp4f17, Ect2, Sparc, Nlrp1a, Plxnd1, Gsn, Alg13, Olfm1, Knl1, Rtn1, Mprip, Stard5, Niban1, Sv2a, Med22, Kifc1, Mnmip1, Gdf3, Ildr2, Clec4b1, Vdr,
Spdl1, Ttll7, Fat1, Amz1, Ccnb1, Emp2, Map1a, Hells, Fancd2, Socs6, Ephb3, Plbd1, Adcy6, Dtymk, Pard6b, Rrm1, Plekha7, Slc2a3, Hacl2, Mtmr11, Endod1, Btbd17, Stmn1, Arhgap22, Mical2,
Grk3, Sapcd2, BC147527, Lpcat4, Gm28042, Pole, Knstrn, Prune2, Actg1, Ptprs, Fads1, Parpbp, Usp22, Sh2d1b1, Dhx32, Plxnb1, Paqr8, Hmces, Efna5, Fads6, Klhl25, Plat, Rps13-ps2, Col4a2, Plcl1,
Wdr6, Vhl, Cyp39a1, Nubp1, Ptprd, Kntc1, Zwilch, Chadl, Fcrl2, Gm12671, Frmd8, Smtnl2, Sh3pxd2a, Megf6, Marchf6, Crb2, Uhrf1, Mpg, Unc5b, Agap2, Plk4, Itga3, Slc35f5, Ncaph, Gm20683
